Organism: Mus musculus
Source: Enrichr library Gene Perturbations from GEO
Set type: genes differentially expressed after knockdown, knockout, mutation or overexpression of the named gene
Resource: http://www.ncbi.nlm.nih.gov/geo/

Up-regulated or higher (277):
1200015M12Rik 1700091H14Rik 2310061I04Rik 2700079J08Rik 3930401B19Rik Acaa2 Acadm Aco2 Acot2 Actc1 Adipoq Adrm1 Aga Agtr1a Aldh9a1 Anapc5 Anp32b Appl2 Arl3 Asb14 Atad3a Atp2a2 Atp5mc3 Atp5mk Atp6v0c
Bag1 Bcs1l Bex1 Bpifa1 C78339 Ca3 Cap2 Cct2 Cd24a Cdc14b Cdc42ep3 Cdh2 Ces1d Cfd Chaserr Chchd10 Cisd1 Cish Cited2 Clic4 Clu Cnst Copb2 Coq5 Corin
Cox5a Cox5b Cox6a2 Cox6c Cox7a1 Cox8b Creg1 Crip2 Cs Csnk2b Ctnna1 Cxcl13 Cyc1 D2hgdh Dad1 Dazap2 Dbp Dgat2 Dlat Dmpk Dmxl2 Dsc2 Dsg2 Dusp1 E430024C06RIK
Ech1 Eci1 Eci2 Eef2k Efhd2 Egr1 Eif1 Eif3c Eif3f Eif3g Elob Emc4 Emilin2 Eno1b Ephx2 Exoc6 Fam174b Fgf13 Fh1 Fhod3 Fitm2 Fnta Fos Gatd3a Gm10268
Gm13430 Gm14290 GM19420 Gm19579 GM19586 GM19831 GM2818 Gm3150 Gm4076 Gm8225 Gnl2 Gpam Gpat3 Gsto1 Gstp1 Hars1 Hba-a2 Hbb-b1 Hcfc1r1 Higd2a Hint1 Hrc Hsd17b10 Hspb6 Htra1
Idh3g Ifit1bl1 Igha Igkv15-103 Igkv6-23 Igkv8-30 Iglc2 Impdh2 Irx3 Bri3 Jchain Kdg4 Kiz Klhl13 Krtcap2 Laptm4b Ldha Ldhb Lmo7 LOC100503721 LOC100505062 LOC100505088 LOC100505293 LOC433053 Lpin1
Macrod1 Maf1 Maged2 Mdh1 Mdh2 Mff Mid1ip1 Miga2 Morf4l1-ps1 Morf4l2 Mreg Mrpl39 Mrpl52 Mrps15 Mrps24 Mt1 Mup7 Myh6 Myl2 Myom2 Ndrg4 Ndufa1 Ndufa10 Ndufa5 Ndufa8
Ndufb6 Ndufc1 Ndufs2 Ndufs7 Ndufv1 Ndufv2 Nfkbia Nme2 Nnt Oaz1 Pacsin2 Paqr9 Parm1 Pdcd5 Pdk4 Pfkfb1 Phkg1 Phyh Pim3 Pink1 Pkig Plin5 Pln Pltp Polr2l
Ppif Ppp2r1a Prpf19 Psenen Psmb4 Psmc4 Psmd6 Ptma Pttg1ip Pygm Pyurf Qdpr Rai2 Ran Retnla Retreg1 Rexo2 Rgs2 Rilp Rnf207 Rpa1 Rpl13 Rpl21 Rpl31-ps12 Rpl31-ps17
Rpl39 Rps11 Rps20 Rps21 Rps27a Rps28 Rps8 Rsrp1 Rtn2 Samm50 Scgb1a1 Scgb3a1 Scgb3a2 Selenbp1 Sephs2 Sharpin Slc25a3 Slc25a34 Slc36a2 Slc44a2 Slc7a1 Slirp Smad4 Smim19 Smyd2
Snrpb Snx17 Sptan1 Srl Strip2 Suclg1 Tcea3 Tcta Tfpi Tgm2 Tmem109 Tmem182 Tmem223 Tmem42 Tom1 Ttll1 Ube2q2 Ubl7 Uqcc5 Uqcrc2 Usp2 Vdac1 Vegfb Yars2 Ywhae
Ywhaz Zbtb18

Down-regulated or lower (323):
2210419D22Rik, 5330406M23Rik, 5830408B19Rik, 5830469G19Rik, Abce1, Abracl, Acot13, Acta1, Actb, Acyp2, Adprhl1, Ahsa2, Akap12, Alpk3, Ankrd1, Ankrd23, Anxa1, Anxa2, Apoe, Arpc3, Aspn, Atp5f1e, Atp5mc1, Atp5mj, AW112010,
B2m, BC028528, Bcl6b, Bgn, Brd9, Bud31, C3, Calm1, Cav1, Ccdc43, Ccl21a, Ccn2, Ccnl1, Cd74, Cd83, Cdk8, Chchd2, Ckmt2, Clic1, Clic5, Clk1, Cog3, Col1a1, Col1a2, Col3a1,
Col4a1, Col4a2, Col5a2, Comp, Cops2, Coxfa4, Crip1, Csrp3, Cst3, Ctla2a, Ctsd, Ctsl, Ctss, Cxcr4, Dcn, Ddit4, Derl2, Dmd, Dnaja1, Dpysl2, Dstn, Dynlt1a, Echs1, Eef1a1, Eef1b2,
Eif2s3y, Eif4a2, Elovl5, Emcn, Emg1, Erdr1x, Erh, Etfb, Etfrf1, Evi5, Exoc5, Fabp3, Fau, Fhl2, Frmd5, Fstl1, Ftl1, Fus, Fxyd5, Gabarap, Gapdh, Gask1b, Gbp10, Gbp7, Gm10269,
Gm10336, Gm11847, Gm12191, Gm12481, Gm12508, Gm3916, Gm5526, Gm5805, Gnb1, Got1, Gpbp1, Gpx8, H2-L, H2bc13, Hat1, Hexa, Hsp90aa1, Hsp90ab1, Hspa1b, Hspa4l, Hspa5, Hspb7, Hspe1, Hsph1, Ifi27,
Igfbp7, Isca2, Itgb1bp2, Itgbl1, Itpripl2, Kansl2, Kitl, Klf10, Lgals1, Lgals3, LHFP, Lilrb4a, LOC100048552, LOC100503055, LOC100504128, LOC100505027, LOC630855, Lpar1, Lrrc2, Lrrc8a, Lrtm1, Lum, Lyrm4, Lyz2, Mbd6,
Mcts2, Mcur1, Med21, Mfap4, Mfap5, Mgp, Mical3, Mlip, Mmp12, Mpc1, Mrfap1, Mrpl18, Mrpl24, Mrps23, Msrb3, Mtres1, Myh7, Myl1, Myl12b, Myl3, Myl4, Myl6, Mylpf, Myoz2, Myzap,
Naca, Nap1l4, Ndrg2, Ndufa13, Ndufa9, Ndufaf2, Ndufb10, Ndufs5, Nmrk2, Npm1, Nppa, Nppb, Nrep, Oaz1-ps, Optn, Ostm1, Otud1, Paqr4, Pebp1, Pgam2, Pkm, Plaat3, Plac9, Plcg1, Pomp,
Postn, Ppargc1a, Ppib, Ppil4, Ppp1r3c, Pptc7, Prelid3b, Pros1, Prune2, Prxl2b, Prxl2c, Psma4, Psmb6, Psmb7, Psmd8, Ptbp3, Ptgds, Pvalb, Pxdc1, Pmp22, Rack1, Rbp1, Rcan1, Rell1, Rgs5,
Rnase4, Rnf111, Rnf139, Rock2, Rpl10, Rpl11, Rpl12, Rpl14-ps1, Rpl17, Rpl18a, Rpl19, Rpl27, Rpl28, Rpl3, Rpl32, Rpl34, Rpl35, Rpl36, Rpl36a, Rpl41, Rpl6, Rpl7a, Rplp1, Rplp2, Rps10,
Rps12, Rps12-ps24, Rps14, Rps15, Rps17, Rps18-ps6, Rps19, Rps23, Rps3a1, Rps5, Rps7, Rps9, S100a1, S100a10, S100a11, S100a4, S100a6, Samd9l, Sat1, Senp3, Serpinf1, Serping1, Serpinh1, Sfrp2, Spp1,
Sh3bgrl, Slc30a5, Slc35e2, Slc35f5, Smpx, Snrk, Snrnp27, Sparc, Srp9, Srsf5, Ss18l2, Ssh2, Sult1a1, Swi5, Tasor, Tceal9, Tcf4, Tead1, Tes3-ps, Thbd, Timm23, Tmbim6, Tmem14c, Tmem181b-ps, Tmem50a,
Tmsb10, Tmsb4x, Tnfrsf12a, Tnnc1, Tnnc2, Tnni3, Tnnt3, Tpm1, Trappc8, Trim56, Tspan13, Tstd3, Tuba1a, Tyrobp, Ubb-ps, Uba52, Ugp2, Uqcr11, Vasp, Vim, Wfdc17, Yod1, Zfc3h1

Gene set: CMAHP KO mouse GSE16438 sample 1123
Study: GSE16438
